24hr fluphenazine
Rattus norvegicus, Enrichr library TG GATES 2020

Set type: genes differentially expressed in rat or human cells and tissues after a compound
Resource: https://toxico.nibiohn.go.jp/english/

Genes (605):
Il1r1 Gatm Arhgef26 Sectm1b Usp2 Cyp2j4 Rab29 Hnrnpdl Cxcl1 Dpm1 Sox4 Fads1 Kif20a Itpk1 Spart Nr1i3 Psip1 Gpt Rdh5 Tk1 Sbk1 Stil Per1 Akip1 Stac3
Bub1b Ndc1 Slc25a12 Mid1ip1 Nusap1 Lcmt1 Hat1 Slc13a4 Ercc6l Psmb9 Nectin2 Dcn Paqr7 Cenpk Fdft1 Gjb2 Mcm6 Lgals1 Prc1 Sec61b Mtmr4 Slc39a10 Cenpl H2az1 Nceh1
Slc46a1 Aurkb Glyatl2 Kif22 Cnot6 Elovl2 Sec61a1 Sall1 Cdk1 Ccnb1 Vegfa Plin2 Tmem144 Pmf1 Hao2 Tars2 Wee1 Prkcb Tstd3 Polg2 LOC100912041 Tom1l2 Cavin3 Tmem98 Ostn
Igfals Tsc22d1 Ccdc77 Ccl21 Kif23 Chka Slc16a10 Mxd3 Aldh1b1 Top2a Ano7 Dlgap5 Lclat1 Nap1l1 Chac2 Mcm7 C1h19orf47 Col5a2 2610008E11Rikl Rpa1 Hnrnpm Cenpw Slc25a13 Foxm1 H6pd
Tns2 GM4961 Bnip3 Foxp1 Sod3 Cyp27a1 Fads2 Serpina6 Pea15 Wfdc21 Hsdl2 Aig1 Tspyl4 Selenoh Popdc2 Lmnb1 Trim59 Upb1 Prkaca Krt18 Erp44 Srd5a1 Kti12 Cdkn2d Nampt
Anxa2 Hdac2 Bmf Dab1 Glt1d1 Pabpc1l2a Cryl1 LOC100911627 Hpca Pole Tubb4b Pcna Enpp5 Lgals3bp Fabp5 Gbp2 Tpm4 Il6st Tkfc Rab32 Ptgr1 Tubgcp2 C18h18orf54 Rnf26 Slc25a25
Kifc1 Pycr2 Siral2 Rbl1 LOC100910973 Zfp367 Trim5 Pbk Lin9 Fkbp11 Jpt1 Aspm LOC100912167 Dynlt3 Sec22b Ccl6 Chpt1 Pklr Rfc4 Ckb Ect2 Ska1 LOC100912449 Ttc36 LOC100362109
Decr1 Csrp1 Mdp1 Ccnd1 Fndc4 Shcbp1 Cdc20 Slc20a2 Ddhd1 Duoxa1 Cmtm6 Ube2s Nxt2 Crem Nsdhl Sh3gl3 Gpr146 Abhd2 Gas6 Fitm2 Slc2a2 Pygl Arl6 Vcl Bub1
Ppp2r3c LOC102556004 Plcxd2 Acox3 Ube2c Mgat4b Sds Dnajc9 Mad2l1 Ncapd2 Aurka Sub1 Cadm1 Gpd2 Ackr4 Kng2 Gars1 Ugt2b1 Vnn1 Nrep Neu2 Hnrnph1 Dcakd Hyls1 Eci3
Ssr1 Gucd1 Rnf8 Mturn Rint1 Nelfe Sh2d4a Plce1 Tgif1 Clec2l Plk4 Klf15 Pla2g12a Ints4 Prxl2a Adgrf5 C2cd2l Hnrnpa2b1 St13 Pdcd4 Oaf Ackr3 Tnfrsf9 Inhba Pcp4l1
Gne Cibar1 Cep15 Spc24 Armcx3 RT1-CE5 Pilra Slc30a1 Rbfa Bphl Ube2e1 Fam120c Pdk1 Ugt2b34l1 Ephx1 Cdca8 Acaca Hmgn2 Fntb Tbc1d31 Myo1b Igsf5 Sgpl1 GM14744 Atp6v0e1
Thrsp Dnph1 Sirt5 Slc2a5 Sack1d Hmmr Lgals3 Cyp26a1 Iftap Haus4 Nsun4 Adh4 Gca Plekhb1 Usp1 Scnn1a Aldh1l2 Nfe2 Gucy1b2 Adipor2 Elovl5 Ifi27l2a Rrm1 Tmem106b Depdc1
Hnrnpa3 Ddx39b Mms22l Srpra Ppm1b Nrbp2 Tmem258 Ccdc66 Ube2t Hltf Grtp1 Mki67 Pde4b Scn1b Cxcl11 Ddx46 Tcf19 Tmem176b Trmt10b Rnf141 Lsm8 Col1a1 Creld2 Cdca2 Got1
Flna Espl1 Fundc1 Dctpp1 Fgfr2 Nap1l3 RT1-CE1 Slbp Fabp12 Serpinh1 Slc1a2 DYNLT1A Pla2g4a Spcs2 Scara3 Gckr Ccnd2 Ttc13 Irgq Bcap29 Abcc8 Tdo2 Ndst1 Arhgef28 Dennd2a
Arhgap42 Chmp1b Nuf2 Gemin8 Stambpl1 Mir351 Mpeg1 Smoc1 Rpa3 Mcm4 Hes6 Klf9 Igf2bp3 Abcg2 Creg1 Zwilch Acsm2 Pclaf Mrpl13 Kif20b ELOBL Psmb10 Phlda3 Mybl1 Ssx2ip
Pnrc2 Vim Cyp4f6 Recql5 AK3L2-PS Lin54 Por Ppp1r3b Ssr3 Atrn Ppm1k Mmp2 Tagln2 Rnf6 Gys2 Abcb11 H2ax Pttg1 Knstrn Trak1 Ccnb2 Arhgap18 Abcc2 Ddhd2 Zfp598
Kif18b Crym Pls1 Prkab1 G0s2 Arl6ip1 Fam151b Pde4dip RT1-S3 Mdc1 Gabarapl1 Accs Sult2a6 Plgrkt Nr1d2 Ppm1l Atp1b1 Cenpn Ccdc90b Tubb5 Cdkn3 Gpcpd1 Cyp3a9 Cep70 Trib3
Slc17a4 Prodh1 Fstl1 Fam222a Cenpm Edem1 Cyp4b1 Smc4 Lrrc40 Pold2 Loxl2 Ppih Psma7 Ncaph Gpt2 Col1a2 Tmem263 Zfp189 Fmo5 Psmb8 RT1-T24-4 Hpf1 Gck Gulo Inmt
Cyp2t1 Cenpq Zkscan1 Fgr Ankh Cks2 Slc16a7 Racgap1 Cnot6l Snrpa1 Vsig10 Rarres1 Abcc3 Esco2 Saxo6 Ldhd Kdelr3 Tln2 Kif11 Ifitm3 Als2cl Lbp Zdhhc23 Pim3 Map4k4
Man2a1 Ttc8 Cdca3 Pcdh18 Plpp5 Tusc3 Ttc3 Ezh2 Col4a1 Ddc Tubb6 Cyp4a1 Tacc3 Ppia Mgmt Iqgap3 Tifa E2f8 Lrat Serpinb9 Slc25a10 Me1 Kntc1 Abcb9 Mest
Crip1 Veph1 Ywhah Tmem38b Dtymk Enpp2 Tars1 Ifgga2l1 Xpo4 Cdca5l1 Ccna2 Spa17 Med30 Cadps2 Atad2 Spc25 Smc2 Fga Msn Dut Arhgap11a Scd Ablim1 Fmo1 Retreg1
Ces1d Ahcy Hps1 Sec23b Bdh1 Rab7a LOC102550246 Adsl Tnfsf13 Sgo1 Ipo11 Spmip11 Egr1 Tmem86a Zfp385a Ephb6 Mgll Ppp1r27 Pspc1 Sgk1 Birc5 Gm2a Nupr1 Ripply1 Zbtb48
Commd10 Cib2 Ltbp4 Cenpf Gask1b Med4 Nme1 Smtn Pdk4 Cenpi Ptprf Prcp Golph3l Hao1 Cyp3a23-3a1 Rfc3 LOC501038 Siae Psmf1 Tkt Adamts9 S100a10 Emp1 Gbp7 Steap3
Lox Slc27a5 Ccdc80 Asf1b Gpx2 Plk1 Hnrnpa1 Ccng2 Cyp26b1 IGF1SL2 Ugp2 Myorg METTL7A1 Glrx Lrp2 Ost4 MCHM2 Cmss1 Akr1c3 Rbmxl1 Fmo2 Rangap1 C2h4orf46 GM11575 Ttk
Hars2 Dbi Phtf1 Paqr9 Prim1
